Organism: Homo sapiens
Source: Harmonizome dataset CM4AI KOLF21J CRISPRi Gene Perturbation Atlas
Set type: gene perturbation
Association: gene-gene perturbation associations by differential expression of gene A following perturbation of gene B
Measurement: gene expression by RNA-seq

Increased expression (361):
ATP4A, CCDC85A, FAM110C, GJB7, IKZF3, RUBCNL, CNBD2, CCK, PLCB2, HARBI1, SAPCD1, RASGRP1, ENG, CDKL4, CRISPLD2, BEST4, ARID5B, SLC47A1, GFRA3, INSYN2A, PIK3IP1, ELAC1, CHRM2, ZNF304, SPDYE2,
ENO4, CRIPTO3, RALGDS, ACTR8, GUCA1B, TELO2, CIART, MYO1H, SCTR, H4C13, FLNC, MAP1LC3B2, SCAND3, PRPF38B, GPR37, KCNJ14, TNFSF9, PARP14, ADK, UBR2, KMT2C, SHMT2, TMEM177, TSGA10, MAP3K7CL,
LDHD, ELF4, ELF3, ABCC6, CD99, ZC3H11A, CRY2, FGF20, UBE2U, NDUFA1, PTGER4, ZNF503, GPR183, HHEX, FUCA1, MGARP, SPDYE5, USP50, MEP1B, AKAP3, ZNF517, ZNF556, CD69, AP5S1, SLC26A3,
ANKRD34B, PITPNM3, RSPO2, C6orf52, GJB3, HES4, TMEM100, RUNDC3A, DUSP19, ADTRP, OSGIN1, KCNB1, FAM86B1, PPARGC1B, SERF1A, ARSA, NIPSNAP3B, RXFP1, CTRC, CTRL, HYKK, PI15, ACTG2, FBXO6, DDIT4L,
PEAR1, CATSPERT, ACP3, COQ8A, ESS2, CES4A, EFNB1, CAPN9, CC2D1B, ACTA2, SCN4B, DUSP2, FMO1, TMPRSS5, KLB, TRIM34, SAXO6, NBPF14, TEDC1, SMIM36, H2BC9, CIMAP2, SMIM47, SYT15B, PNMA8C,
SHLD3, C20orf204, ACP7, SPDYE21, CFAP73, ITPRID1, ERFE, ECRG4, PLPP7, PIERCE2, BLTP3B, EOLA1, ZNF600, THBS3, SLC22A1, CYP3A4, TOR3A, MRPL2, COL6A3, GOLGA6L4, GOLGA6L9, RAB11FIP4, RHOBTB2, TMEM179, SVEP1,
CCDC81, THUMPD2, HYI, SCRG1, ACTL10, IZUMO1, HAPLN1, KCNAB1, TLR2, PRDM6, CLVS1, ZAR1L, MYOCD, SAMD10, C9, ADPRM, NPIPB11, ALKBH6, SLC10A1, GJD3, PRR5, RASAL1, C6orf118, PDE1C, GZMM,
ZNF597, OR6A2, DGAT2, EFCAB8, ZFPL1, ADORA1, PABPC4L, CCDC74B, LCN2, ADNP2, KLF5, CAMK2B, ZNF628, OAZ2, CALHM3, PLET1, THOP1, SHISA8, OR2F1, PAMR1, ERICH6, WFDC10B, CLPSL2, POTEJ, PELO,
ALDH6A1, LIMS3, TMEM154, PRSS53, ZNF471, CMTM1, OR3A2, NCR3LG1, APOD, SPTBN4, CCL25, CCL28, MROH8, ABHD12B, IL15, LHX8, CCNI2, PFN4, RIBC1, LDLRAD2, CAPSL, MMAA, FAIM2, HLA-G, ABI1,
GPRC6A, TMC5, BOC, SYT3, SLC17A7, NPM2, DAW1, FUT2, CHI3L2, GRIN3B, PCDHA11, IGF1, UTS2B, MAP6, HLA-DOA, LRP1, LRP2, PRR35, MESP1, LSMEM1, SMIM10, SCUBE3, TP63, DLX2, TMEM200B,
HLA-DPA1, SNAI3, MICB, TWIST1, ATOH8, COQ7, HIGD1B, HYDIN, FXYD3, AOAH, DEF6, PROM2, RDH10, GPRASP2, SSPN, PFKFB1, LTBR, ST8SIA4, KISS1R, BEGAIN, ATP1A4, DCHS2, NDUFB4, NPB, CLCN2,
MYO16, CNTN2, FGF8, SAXO2, RNASEL, RASSF6, TPRX1, HYPK, SLC25A27, IL10RB, SLX1B, ZPLD1, ZNF165, ANPEP, DPPA2, CDAN1, INPP5D, SYCE3, PLA2G10, NLRP1, TIGD3, SELENBP1, CD101, SPDYE11, SYTL4,
SLX1A, ELK1, LRRN1, WBP1, RNF43, F2R, SP2, EEF2, SPINK5, MPPED2, TROAP, ACSL1, CA10, PGAP3, C1QTNF3, LRRC8E, BTN2A1, RIPK4, SGMS2, PRR16, TNFSF13B, ACRV1, LY75, PLA2G6, MAP1LC3A,
KHNYN, PGAM2, TCF25, PRRC2A, RBM47, NANOG, NDUFS8, PHF21B, WBP2, METAP1D, SAYSD1, CCDC160, ANKRD24, ZNF613, GPATCH1, CHPT1, METTL5, MRPL47, TENT5B, BRAF, IFI27L2, RAB21, SNX17, CSMD1, ZNHIT1,
PTPN1, MRPS10, COQ5, PFDN2, MPC2, SLC25A33, RHOXF1, RAE1, NUDT1, RPAP2, CTIF

Decreased expression (229):
HADHB, DDX49, NEFM, USP19, DCP1B, ISG15, ZFHX2, MARF1, PSMC3IP, GNB1L, HOMER3, PRSS48, THBS4, TNFRSF8, OGFR, APOBEC3D, RASSF2, TMEM234, RIOX2, CNIH2, HPCAL1, PRKCE, FBXW9, USP51, RIMKLB,
VGLL3, C1orf198, PITPNM2, C2orf42, M1AP, PSMD13, PLPPR5, EDEM2, TLCD4, NPW, BCL2L11, DMD, TAPBP, CAVIN3, GRK3, TTI1, DMC1, ICA1L, POU2F2, TIAM1, KIAA1671, SHLD1, GABRG3, USP49, NVL,
TANGO2, GALNT6, GPR158, SLIT2, TLK2, CMTR2, HERPUD2, GPR27, ASB13, IFT20, SPSB1, MRAP2, AXIN2, GXYLT2, SLC1A1, HNRNPU, TPRA1, OS9, YIPF3, STOM, PPA2, SLC38A12, FBXL5, GCNT2, BIVM,
GSTZ1, PPP1R13L, FBXO10, SLAIN1, FZD2, RIPK2, KLF8, FHOD3, ARL10, FSAF1, KRI1, SPG7, SORT1, RELL2, ZBTB17, CPA6, P2RX5, MED18, PRMT2IP, CDK2, BRPF1, IL20RB, CCDC12, GPR156, CFAP210,
P4HA1, ENHO, P2RY8, COLGALT2, SPICP3, FERMT3, CHD9NB, THBS1, RCSD1, GALNS, PALS1, H2AC13, UBXN6, EVA1B, METTL18, FRZB, CNTNAP3B, APBA3, C8orf58, CACNG6, TXK, ZNF226, PPP1R37, SLC1A4, EIF3CL,
DNAJB4, SZT2, SMIM1, RHBDF1, CARD9, SLITRK4, ADORA2A, MELTF, GLYATL1, NAA30, LZTR1, NUDT14, NUDT17, GLI1, ENGASE, CRYGS, GNAZ, SPEG, DNAL4, ZNF57, PACSIN1, TOE1, BCAN, PLPBP, GPA33,
ANKRD45, TRIM38, AAGAB, NECTIN1, CCNT2, PARD6B, NLGN3, ARRB1, FAM20C, MLH1, ZNF704, PFKFB3, PRPF3, MLX, KLHL28, ZNF711, YKT6, CPT1C, ACIN1, TAOK3, MAP2K6, ZNF347, PPFIA1, PPP1R21, PM20D1,
ATP6V1C2, ANGPTL2, ARHGEF6, LPAR4, DCC, RELB, H2AC8, LRRK1, SNTA1, CCDC7, FBXL3, ANP32E, F3, ESR2, ZNF75A, TMEM214, DTX3L, CCBE1, NANOS1, GNPDA2, SENP8, GLI4, NPTX1, EFNA3, STK17B,
DCHS1, RALYL, SLC16A1, ATP13A1, AADAT, COL1A2, FHIP2A, PABIR3, SMIM11, HEXIM2, RAB32, ZBTB21, PRSS12, STK11IP, TAF7, LMTK2, PCM1, TASP1, H2BC5, ZNG1B, FAM193A, STON1, SPDYA, SRPRB, IGFBP4,
MFGE8, DNAJB5, PRDX2, MDM2

Gene set: PTTG1
pituitary tumor-transforming 1. The encoded protein is a homolog of yeast securin proteins, which prevent separins from promoting sister chromatid separation. It is an anaphase-promoting complex (APC) substrate that associates with a separin until activation of the APC. The gene product has transforming activity in vitro and tumorigenic activity in vivo, and the gene is highly expressed in various tumors. The gene product contains 2 PXXP motifs, which are required for its transforming and tumorigenic activities, as well as for its stimulation of basic fibroblast growth factor expression. It also contains a destruction box (D box) that is required for its degradation by the APC. The acidic C-terminal region of the encoded protein can act as a transactivation domain. The gene product is mainly a cytosolic protein, although it partially localizes in the nucleus. Three transcript variants encoding the same protein have been found for this gene. [provided by RefSeq, Sep 2013] (NCBI Entrez Gene Database, 9232)
